Set: ERK5-IN-2_HepG2/C3A
Species: Homo sapiens
Database: Harmonizome dataset Tahoe Therapeutics Tahoe 100M Perturbation Atlas
Description: ERK5-IN-2 perturbation in HepG2/C3A cell line (Tahoe Therapeutics)
Set type: drug perturbation
Association: gene-drug perturbation associations by differential expression of gene following drug perturbation
Measurement: gene expression by RNA-seq

Increased expression (100):
- IGF2 (insulin like growth factor 2)
- AKAP12 (A-kinase anchoring protein 12)
- MT2A (metallothionein 2A)
- IGFBP1 (insulin like growth factor binding protein 1)
- SVIL (supervillin)
- TIMP1 (TIMP metallopeptidase inhibitor 1)
- HIVEP2 (HIVEP zinc finger 2)
- GBE1 (1,4-alpha-glucan branching enzyme 1)
- EXT1 (exostosin glycosyltransferase 1)
- DCBLD2 (discoidin, CUB and LCCL domain containing 2)
- SAMD4A (sterile alpha motif domain containing 4A)
- ATXN1 (ataxin 1)
- ASPH (aspartate beta-hydroxylase)
- RPL37A (ribosomal protein L37a)
- RPL11 (ribosomal protein L11)
- NDRG1 (N-myc downstream regulated 1)
- GRB10 (growth factor receptor bound protein 10)
- DHRS2 (dehydrogenase/reductase 2)
- RPLP1 (ribosomal protein lateral stalk subunit P1)
- RPLP2 (ribosomal protein lateral stalk subunit P2)
- PLCB1 (phospholipase C beta 1)
- KYNU (kynureninase)
- KIAA1217 (KIAA1217)
- RPL26 (ribosomal protein L26)
- STAT1 (signal transducer and activator of transcription 1)
- TPT1 (tumor protein, translationally-controlled 1)
- SYNE1 (spectrin repeat containing nuclear envelope protein 1)
- ITGA2 (integrin subunit alpha 2)
- RPL23 (ribosomal protein L23)
- CTSB (cathepsin B)
- LPP (LIM domain containing preferred translocation partner in lipoma)
- ACTG1 (actin gamma 1)
- VCL (vinculin)
- RPS6 (ribosomal protein S6)
- RPL31 (ribosomal protein L31)
- RPL35A (ribosomal protein L35a)
- RPS19 (ribosomal protein S19)
- RPS12 (ribosomal protein S12)
- TMSB10 (thymosin beta 10)
- FAT1 (FAT atypical cadherin 1)
- SLC41A2 (solute carrier family 41 member 2)
- FAM107B (family with sequence similarity 107 member B)
- GPC6 (glypican 6)
- RAD51B (RAD51 paralog B)
- EIF2AK2 (eukaryotic translation initiation factor 2 alpha kinase 2)
- RPS10 (ribosomal protein S10)
- BNIP3 (BCL2 interacting protein 3)
- CRY1 (cryptochrome circadian regulator 1)
- TRIO (trio Rho guanine nucleotide exchange factor)
- EEF1A1 (eukaryotic translation elongation factor 1 alpha 1)
- DST (dystonin)
- RPL32 (ribosomal protein L32)
- RPL36 (ribosomal protein L36)
- FLNA (filamin A)
- PAWR (pro-apoptotic WT1 regulator)
- ISG15 (ISG15 ubiquitin like modifier)
- SPSB1 (splA/ryanodine receptor domain and SOCS box containing 1)
- FNIP1 (folliculin interacting protein 1)
- RPS14 (ribosomal protein S14)
- FOXP1 (forkhead box P1)
- PLIN2 (perilipin 2)
- RPS21 (ribosomal protein S21)
- RPL21 (ribosomal protein L21)
- RPS8 (ribosomal protein S8)
- RPS23 (ribosomal protein S23)
- LRRFIP1 (LRR binding FLII interacting protein 1)
- DTNA (dystrobrevin alpha)
- SIK3 (SIK family kinase 3)
- RPL7A (ribosomal protein L7a)
- HMGA1 (high mobility group AT-hook 1)
- ERN1 (endoplasmic reticulum to nucleus signaling 1)
- RPS13 (ribosomal protein S13)
- PITPNC1 (phosphatidylinositol transfer protein cytoplasmic 1)
- ABTB2 (ankyrin repeat and BTB domain containing 2)
- SERPINA3 (serpin family A member 3)
- JAK1 (Janus kinase 1)
- ITGB1 (integrin subunit beta 1)
- DSPP (dentin sialophosphoprotein)
- RASA2 (RAS p21 protein activator 2)
- ANXA5 (annexin A5)
- SOX5 (SRY-box transcription factor 5)
- RPL17-C18orf32 (RPL17-C18orf32 readthrough)
- EEF2 (eukaryotic translation elongation factor 2)
- ZSWIM6 (zinc finger SWIM-type containing 6)
- GOLGB1 (golgin B1)
- EGR1 (early growth response 1)
- TLE4 (TLE family member 4, transcriptional corepressor)
- ESYT2 (extended synaptotagmin 2)
- FHL2 (four and a half LIM domains 2)
- STC2 (stanniocalcin 2)
- RPS3 (ribosomal protein S3)
- IMMP2L (inner mitochondrial membrane peptidase subunit 2)
- RPL38 (ribosomal protein L38)
- RPL37 (ribosomal protein L37)
- MALRD1 (MAM and LDL receptor class A domain containing 1)
- AGAP1 (ArfGAP with GTPase domain, ankyrin repeat and PH domain 1)
- EGFR (epidermal growth factor receptor)
- RPL27 (ribosomal protein L27)
- AKAP13 (A-kinase anchoring protein 13)
- KIF21A (kinesin family member 21A)

Decreased expression (100):
- FBF1 (Fas binding factor 1)
- APOB (apolipoprotein B)
- SERPINE1 (serpin family E member 1)
- GPC3 (glypican 3)
- TRIM26 (tripartite motif containing 26)
- A2M (alpha-2-macroglobulin)
- ACSL4 (acyl-CoA synthetase long chain family member 4)
- RERE (arginine-glutamic acid dipeptide repeats)
- CP (ceruloplasmin)
- EML4 (EMAP like 4)
- UBC (ubiquitin C)
- TM4SF1 (transmembrane 4 L six family member 1)
- TF (transferrin)
- AHSG (alpha 2-HS glycoprotein)
- SERPINA1 (serpin family A member 1)
- NKD1 (NKD inhibitor of Wnt signaling pathway 1)
- C3 (complement C3)
- ATP1B1 (ATPase Na+/K+ transporting subunit beta 1)
- LYZ (lysozyme)
- ENO1 (enolase 1)
- SELENOP (selenoprotein P)
- SOD2 (superoxide dismutase 2)
- PABPC1 (poly(A) binding protein cytoplasmic 1)
- SCD (stearoyl-CoA desaturase)
- PTTG1IP (PTTG1 interacting protein)
- MAP4K4 (mitogen-activated protein kinase kinase kinase kinase 4)
- SDC4 (syndecan 4)
- TMEM123 (transmembrane protein 123)
- NAP1L1 (nucleosome assembly protein 1 like 1)
- PTPRM (protein tyrosine phosphatase receptor type M)
- RBM39 (RNA binding motif protein 39)
- ITPR2 (inositol 1,4,5-trisphosphate receptor type 2)
- HSPD1 (heat shock protein family D (Hsp60) member 1)
- SESTD1 (SEC14 and spectrin domain containing 1)
- MAN1A1 (mannosidase alpha class 1A member 1)
- TFPI (tissue factor pathway inhibitor)
- MDM2 (MDM2 proto-oncogene)
- APOE (apolipoprotein E)
- ACSL3 (acyl-CoA synthetase long chain family member 3)
- SLC38A2 (solute carrier family 38 member 2)
- FNDC3B (fibronectin type III domain containing 3B)
- IGF1R (insulin like growth factor 1 receptor)
- BIRC6 (baculoviral IAP repeat containing 6)
- ELL2 (elongation factor for RNA polymerase II 2)
- ROBO1 (roundabout guidance receptor 1)
- VMP1 (vacuole membrane protein 1)
- PEG3 (paternally expressed 3)
- HSPA5 (heat shock protein family A (Hsp70) member 5)
- VPS54 (VPS54 subunit of GARP complex)
- HSP90AB1 (heat shock protein 90 alpha family class B member 1)
- RALGAPA2 (Ral GTPase activating protein catalytic subunit alpha 2)
- P4HA1 (prolyl 4-hydroxylase subunit alpha 1)
- PLOD2 (procollagen-lysine,2-oxoglutarate 5-dioxygenase 2)
- NIPBL (NIPBL cohesin loading factor)
- CPE (carboxypeptidase E)
- ROCK2 (Rho associated coiled-coil containing protein kinase 2)
- PDIA3 (protein disulfide isomerase family A member 3)
- UBE2D2 (ubiquitin conjugating enzyme E2 D2)
- PTBP3 (polypyrimidine tract binding protein 3)
- GNAS (GNAS complex locus)
- AMBP (alpha-1-microglobulin/bikunin precursor)
- ARL6IP1 (ARL6 interacting reticulophagy regulator 1)
- AUH (AU RNA binding methylglutaconyl-CoA hydratase)
- MBNL3 (muscleblind like splicing regulator 3)
- FARP1 (FERM, ARH/RhoGEF and pleckstrin domain protein 1)
- PRRC2B (proline rich coiled-coil 2B)
- PTCHD4 (patched domain containing 4)
- RAPGEF5 (Rap guanine nucleotide exchange factor 5)
- JUN (Jun proto-oncogene, AP-1 transcription factor subunit)
- USP34 (ubiquitin specific peptidase 34)
- STAU1 (staufen double-stranded RNA binding protein 1)
- RPS27A (ribosomal protein S27a)
- CTNNA1 (catenin alpha 1)
- UBASH3B (ubiquitin associated and SH3 domain containing B)
- HNRNPU (heterogeneous nuclear ribonucleoprotein U)
- ITIH2 (inter-alpha-trypsin inhibitor heavy chain 2)
- GPAM (glycerol-3-phosphate acyltransferase, mitochondrial)
- TBC1D8 (TBC1 domain family member 8)
- ZFAND3 (zinc finger AN1-type containing 3)
- H1-0 (H1.0 linker histone)
- QKI (QKI, KH domain containing RNA binding)
- UGP2 (UDP-glucose pyrophosphorylase 2)
- GK (glycerol kinase)
- TOP1 (DNA topoisomerase I)
- TRMT11 (tRNA methyltransferase 11)
- ITGA1 (integrin subunit alpha 1)
- OLA1 (Obg like ATPase 1)
- MALT1 (MALT1 paracaspase)
- APOH (apolipoprotein H)
- LITAF (lipopolysaccharide induced TNF factor)
- DDX3Y (DEAD-box helicase 3 Y-linked)
- XPO1 (exportin 1)
- FABP1 (fatty acid binding protein 1)
- SLC6A14 (solute carrier family 6 member 14)
- MATN3 (matrilin 3)
- PERP (p53 apoptosis effector related to PMP22)
- AGXT (alanine--glyoxylate aminotransferase)
- ARID4B (AT-rich interaction domain 4B)
- GSK3B (glycogen synthase kinase 3 beta)
- FCHSD2 (FCH and double SH3 domains 2)
